Organism: Homo sapiens
Source: Enrichr library Sciplex Drug Perturbation Signatures 2025
Set type: genes differentially expressed after treatment with a drug or compound
Resource: https://jaspar.elixir.no/

Up-regulated or higher (499):
GSK3B, YTHDF1, NRIP1, SPPL2A, MYOF, UBXN4, MAP3K13, ABAT, XPO6, ZNRF1, RDX, PRSS23, XIAP, SUCO, FZR1, DST, EIF3G, TRIM66, ZNF75A, AKAP9, FOXA1, TEAD1, RNFT1, USP7, HACD3,
KRT80, ZNRF2, PGR, SCFD1, NAV2, SEPTIN9, MDH2, EIF2AK3, ABHD17C, VGLL4, LONRF2, BMS1, LRCH3, PRKX, BLTP2, LYPD6, NR1D2, PSME4, IRX2, ATXN1, MAP7D3, PDCD4, RBM6, UBE2D3, SPDEF,
NOS1AP, RYK, CD55, TFDP2, LCOR, P2RX4, LMNA, RPS3, REEP5, KIAA1217, SPRED2, TSC22D2, COL4A5, FREM2, RYBP, MDM2, ARHGEF12, PPP2R5E, UBE2I, SOX4, ZBTB4, SGCG, CYP20A1, PDZD8, PPL,
CERT1, PAWR, ABI1, AP1G1, DDAH1, NR4A2, CNPY2, ABTB2, PHC3, ZFAND3, TNRC6B, ASCC3, FERMT2, FAF1, ATF5, ROCK2, GBE1, PPM1D, ZFAND6, PTPRA, SENP6, NOCT, CPEB2, CDC14A, RGS6,
CNBP, RPS18, FGD4, UBE2E2, SIAH2, SEC31A, KPNA6, H2BC8, DMXL1, COPB2, LPGAT1, ACTR2, ADAMTS9, PRP4K, GTF3A, ATAD2B, PKP4, JAK1, MLPH, CSNK1G1, MPG, FYTTD1, TNRC6A, FTL, STK24,
NFAT5, UBP1, CRIM1, P4HA1, TUFM, WDR26, CLU, KIF13A, DCXR, BCL2, SGMS1, SF1, MREG, TSC22D1, SERINC5, RPS8, TSLIG1, HELZ2, CHD8, VPS13D, MARK3, MKNK2, MPP2, ARPC2, DSPP,
ACYP2, SETD5, ATOSA, PSD3, SPTSSB, MAPK6, BTBD2, GPRC5A, MAN1A2, ZSWIM6, TCF25, RAB10, SDK1, HERC4, DSCAM, SEMA3B, TBC1D9, EEIG1, LGALS3BP, SVIL, TARS2, RPL7A, SUSD6, RPS15, EIF4G3,
LGALS3, DAG1, FAM234A, ZNF654, RUNX1, CDPF1, SPATS2L, GSN, PABPC1, ZNFX1, CLTC, IGF1R, CSRP1, POLR2A, TMEM120B, CEMIP2, KCNK6, SNX29, USP54, UBE3C, PROC, NIPBL, RPL8, BICD1, DCAF4,
SMIM14, UBN1, P4HTM, JUP, KAZN, ADARB1, PARD6B, NEDD9, RPL21, HIVEP1, ARHGAP12, TMSB10, EEIG2, TSPAN31, ERC2, ZKSCAN1, ACER2, ANKRD12, PCLO, PLCB4, MRTFB, EVL, CMYA5, EPHB4, METTL2A,
ARTN, USP6NL, PDPR, PAPSS2, TFAP2A, SPINT2, PDE7A, NR3C1, CADM1, SHC4, GATA3, AP4E1, ZFP64, RHPN2, TPT1, UQCRQ, PRRC2B, EGR1, SLC38A1, MIB1, ADGRG6, ATP11B, AFF1, ELP2, DUSP16,
SLC9A2, CPEB4, CSDE1, RAB31, RPL12, LMBR1, UBE2B, USP8, RAPGEF2, TXNIP, MRPL13, DPP8, SH3BP5, TUFT1, COX8A, LITAF, IER3, RPL7, DPH6, CSNK1A1, PTPN1, MED13L, NRP1, RPLP2, POLG2,
FBXO34, PTPRG, SEC24D, MAVS, SCARB2, LOC102724023, AQR, SDC4, UNC79, MAGED1, UBE2D2, IFT43, FBXL17, TPM1, PKIB, YWHAZ, ZNF516, QRICH1, VCL, FOXP1, SLC39A6, RPL31, UBE2H, TTC3, RPL14,
ACBD6, TJP1, RPS2, TOP2B, UGDH, GATAD2B, NEBL, ANO10, SH3RF1, SRGAP1, S100A10, MYO1B, VMP1, PLEC, IRS2, GOLGA2, AGR2, RFX3, ANXA2, OGA, PGCKA1, PPP2R3A, TPM4, FANCL, ANKRD17,
DAAM1, ATP9A, SUPT4H1, EP300, APBB2, PPP3CA, NFX1, STAG2, RBM3, PDLIM5, RPLP0, SET, SHLD2, ACTN4, PARP14, ARL15, CCNK, SIDT1, RSL1D1, TOB1, FTH1, GREB1, XBP1, ADAR, CTSB,
CALM1, RPL38, TRIM33, DLG5, STAT1, SGPP1, HIVEP3, COX19, H3-3B, LARP1, TRPS1, ZNF106, ELAPOR1, KMT2C, SLC26A2, KIDINS220, FNBP1, PREX1, GLCCI1, KIAA0319L, CALCR, SIPA1L1, PCNX4, YWHAG, XPC,
IRS1, CSK, TSEN2, B4GALT1, BBX, HACL2, GIPC1, CCSER1, PAN3, ZNF217, RBL2, MYO16, COP1, RBM33, RAD23B, RBM47, TMEM131, FRAS1, IFI6, SLC7A2, CASK, ACO2, PLEKHA5, BRD3, RPS3A,
BASP1, KRCC1, RNF115, ACSL3, HLTF, MGLL, FUT8, PPP6R3, GAREM1, FBXL20, CAPN15, TOP1, RAB11FIP1, AREG, ITPRID2, NUFIP2, ATP6V1G1, DSTN, WNK1, FBXW4, SEC14L1, CLNS1A, SQSTM1, RPS5, PDCD6IP,
COBL, GPHN, GOLM2, FLOT1, ARIH1, ARFGEF3, AEBP2, NCOA3, DOCK8, SEMA3C, UBAP2, MAP4, MKLN1, CMBL, ITGB5, SMAD5, MRTFA, JPT1, ATXN7L1, PTMS, TAF1, TMEM164, MAPK8, RPL7L1, RPS9,
ADNP, FOXO1, ASTN2, MYO6, TCF7L1, ARSD, POGZ, PLSCR1, GAB2, GTF2F2, ARL8B, TM9SF2, COX6C, EIF5, TFF1, RPS6KA3, SP3, NDUFV3, TAX1BP1, C1QTNF6, WDR27, MRPS18B, CLDN3, GTPBP4, DNAJB6,
ARHGAP10, CELSR2, WSB1, ZNF292, ATP2B1, TM7SF2, HIPK2, MED23, COX4I1, ROBO1, SRPK2, NMD3, CTNNA1, BAG1, MARK2, ANK3, SESN1, PPDPF, SLC43A2, STRN, CASTOR2, FRYL, JAK2, TRAF3

Down-regulated or lower (500):
ABCC3, ABCC5, ABHD12, ADAMTS19, ADGRV1, AGAP1, AGO2, AGPAT2, ALKBH1, AMZ1, ANAPC1, ANKRD50, ANKS1B, ANP32B, AP2M1, APOD, APRT, ARHGAP11B, ARID1A, ARID1B, ARMH3, ASAP1, ASAP2, ASF1B, ASH1L,
ASPM, ASXL2, ATAD2, ATE1, ATG7, ATL2, ATP1B1, AUTS2, BAZ1A, BCAS1, BCAS3, BCAS4, BIRC6, BMP7, BMPR2, BRCA1, BRCA2, BRCC3, BRI3BP, BRIP1, BRWD1, BSG, BTBD7, CA12, CA8,
CACNG4, CALML5, CALR, CAMK1D, CAMKMT, CANX, CAPZA1, CARS1, CASP8AP2, CBX1, CBX5, CCDC14, CCDC150, CCNY, CCT5, CD63, CDC25C, CDC27, CDC42BPB, CDC42SE2, CDK5RAP2, CDT1, CDV3, CELSR1, CENPF,
CENPN, CENPP, CEP128, CERS2, CFAP44, CGGBP1, CHEK2, CKAP4, CLDN7, CLN6, CMC2, CNOT1, COPA, COPE, COX6A1, CPA6, CSE1L, CSNK2A2, CTNND2, CTSD, CUEDC1, CUL5, CYB5B, CYBA, DAGLB,
DDOST, DENND1A, DENND4A, DGKZ, DHCR7, DHDDS, DHTKD1, DHX15, DIAPH2, DIDO1, DIP2C, DLGAP3, DNA2, DNAJB14, DNAJC5, DNAJC7, DNM2, DOCK1, DTNA, DYNC1H1, ECE1, EEF1A2, EEFSEC, EFNA5, EFTUD2,
EHBP1, EIF2S1, EIF3B, EIF4B, EIF4G1, EIF4G2, EIF5AL1, EML5, EMP2, EMSY, ENO1, ENOSF1, EP400, EPHA4, EPHA6, EPS15L1, ERBB4, ERC1, ERO1A, ESRP1, EXOC4, EYA2, EZH2, FAM120C, FANCA,
FANCI, FANCM, FARP1, FARS2, FBXO16, FCHSD2, FDPS, FKBP15, FLNA, FUS, GALNT6, GALNTL6, GAPDH, GDI2, GFRA1, GINS2, GLG1, GLI3, GLYR1, GNA12, GNAQ, GNAS, GNGT1, GOLGA8B, GPATCH2,
GPC6, GREB1L, GRHL2, GSE1, GSPT1, H2AC20, HACD2, HECTD4, HIP1, HM13, HMGB1, HNRNPC, HNRNPH1, HNRNPH3, HNRNPUL1, HOOK2, HS6ST3, HSP90AA1, HSP90B1, HSPA8, HSPB1, IGFBP5, IL17RA, ILRUN, IMMP2L,
IMMT, INCENP, INPP4B, IQANK1, IRF2BPL, ITGA2, ITSN2, JTB, KDELR2, KIAA1671, KIF11, KIF23, KIF4A, KIFC1, KLF7, KMT2A, KMT2E, KNL1, KNTC1, KPNB1, KRT18, KRT8, LAMP2, LARGE1, LGALS12,
LLGL2, LPP, LRMDA, LRP1B, LRP5, LSG1, LSM7, MACF1, MACROD2, MAGI3, MALRD1, MAPK1, MASTL, MB21D2, MBD5, MCM4, MCM6, MCM7, MECOM, MECP2, MED12L, METTL16, MGMT, MIS18BP1, MKI67,
MLLT10, MMP16, MROH1, MRPL4, MRPS35, MSH2, MSH6, MSI2, MTA3, MTDH, MUSK, MZT2B, NAALADL2, NALF1, NARS2, NCAM2, NCAPD2, NCAPG2, NCKAP5, NCOR2, NDC80, NEMF, NF2, NFIA, NHP2,
NME4, NPAS2, NPAS3, NRCAM, NRG3, NSD2, NSMCE2, NTN1, NUCB1, NUCKS1, NUP107, NUP160, NUP210, NUP214, NUP62, OXR1, P4HB, PA2G4, PACS1, PARD3, PARP6, PBX1, PBX3, PBX4, PCBD2,
PCCA, PDIA6, PDS5A, PDS5B, PDXK, PEAK1, PEBP1, PHACTR4, PHGDH, PHIP, PHLPP2, PHTF2, PI4KA, PIGB, PIP4K2A, PITPNC1, PKM, PKN2, PLCB1, PLOD2, PLPPR2, PLXDC2, PMEPA1, POLA2, POLE2,
POLK, POLR1A, PPM1G, PPP2R2A, PPP2R3C, PRC1, PRDX5, PRIM2, PRKCA, PRKCE, PRKCSH, PRKDC, PRPF3, PRPF40B, PRR11, PRRC2C, PSMC6, PSMD14, PTBP3, PTDSS1, PTGES2, PTGES3, PTRH2, PUM2, R3HDM2,
RAB33B, RAD23A, RAD51B, RAD51C, RAP1GDS1, RB1CC1, RBBP5, RBL1, RCOR3, RDH11, RECQL, RERE, RFWD3, RGS12, RGS3, RNF168, RNF213, RNPEP, RPL15, RPL35, RPLP1, RPRD2, RPS6KB1, RRM1, RSU1,
SACK1B, SBNO1, SCAI, SCD, SCUBE2, SEC11A, SEC24C, SEMA4B, SERINC3, SERP1, SERPINA3, SFPQ, SFXN2, SFXN5, SHANK2, SHROOM3, SIL1, SIPA1L3, SLA2, SLC16A7, SLC24A3, SLC25A25, SLC35E1, SLC44A2, SLC4A10,
SLC52A2, SLC6A14, SLC6A4, SLF2, SMC4, SMG1, SMG6, SMIM44, SMURF2, SNRNP200, SNRPA, SNRPB, SPATS2, SPIDR, SPOP, SRBD1, SRRM2, STARD10, STAT5B, STIL, SULF2, SUPT16H, SYMPK, SYNE2, SYT1,
SYT12, SYTL2, TAF4, TANC2, TANK, TATDN1, TBCA, TCERG1, TENM3, TET3, THADA, TMCC1, TMEM245, TMPO, TMSB4X, TMTC2, TNPO2, TNPO3, TOGARAM1, TOM1L2, TOP6BL, TOPBP1, TP53, TPBG, TPD52L2,
TPM3, TPR, TPX2, TRA2A, TRAM1, TRAPPC9, TRIM28, TRIM37, TRIO, TRIP11, TTC28, TTF2, TUBA1B, TUBB, TUBD1, UBAP1, UBC, UBE2K, UNK, UPF2, UQCC1, UTP20, VAV3, VPS13B, VPS53,
VSIG10, VTI1A, WAPL, WASHC5, WDHD1, WDPCP, WDR83OS, WWOX, WWP1, XPO1, XRCC2, XRCC5, XYLT1, YWHAE, YWHAQ, ZFYVE9, ZHX2, ZMYND8, ZNF236, ZNF367, ZNF638, ZNF730, ZNHIT1, ZNRF3, ZRANB3

Set: MCF7 GSK1070916 1ΜM 24H
